Organism: Homo sapiens
Source: Enrichr library Gene Perturbations from GEO
Set type: genes differentially expressed after knockdown, knockout, mutation or overexpression of the named gene
Resource: http://www.ncbi.nlm.nih.gov/geo/

Up-regulated or higher (264):
ANXA2P2, APOO, ATP1A1, ATP5F1EP2, ATP5MG, ATP5PD, ATP5PF, ATP5PO, ATP6AP2, ATP6V1D, AURKAIP1, B2M, BEX1, BHLHE40, BTF3, C5orf46, CAMK2N1, CCL2, CCND3, CD24, CD70, CD81, CD99, CDC20, CFL1,
CIB1, CMTM8, COBLL1, COX17, COX4I1, COX5A, COX6B1, COX6C, COX7A2, COX7A2L, COX7B, COX7C, CSNK2B, CSTB, CXCL14, DAD1, DBI, DCBLD2, DDOST, DDT, DNAJB11, DNAJC8, DPYSL3, DYNLRB1, DYNLT1,
EBP, EIF3I, EIF3K, EIF4A2, EMC3, EMC4, ENO1, ERH, ERRFI1, F2R, FABP7, FAM120B, FAM241B, FTL, GABPB2, GAPDH, GDF15, GJC1, GLRX, GNL2, GSTP1, GTF2A2, GTF2H5, GUK1, H1-2,
H2AC19, H2BC12, H3-3A, HACD2, HCP5, HDDC2, HGS, HNRNPR, HPCAL1, ID3, IFITM2, IGF2R, IGFBP5, IL18, IMP3, INAFM1, ITPR3, KIFAP3, KRT10, KRT81, LAIR1, LAMA5, LAMTOR2, LAMTOR4, LAMTOR5,
LOC729603, LPIN1, LRATD2, LRRC41, LRRC74BNL, LY6E, LY96, MAGED1, MAPKAPK3, MDH1, MDH2, MFGE8, MGST2, MGST3, MLLT11, MMD, MPC1, MRPL33, MRPS18C, MRPS6, MT1A, MT1X, MT2A, MYL6, NBDY,
NDP, NDUFA1, NDUFA12, NDUFA13, NDUFA3, NDUFB11, NDUFB3, NDUFS5, NEDD8, NES, NOP10, NPC2, NUDC, OAZ2, OCIAD2, OSER1, OST4, PAFAH1B3, PARK7, PCLAF, PCMT1, PDK3, PEA15, PEBP1, PET100,
PFDN5, PFKFB4, PGK1, PHLDA1, PIR, PITHD1, PLOD1, PLSCR3, PPIH, PRDX1, PRDX4, PRDX6, PRPF3, PSAP, PSMA4, PSMA5, PSMA6, PSMB2, PTTG1, PTTG3P, RAB31, RACK1, RAMP2-AS1, RDX, RHOC,
RN7SL1, RNASET2, ROCK2, ROMO1, RPA2, RPL10A, RPL11, RPL18, RPL23, RPL26, RPL27, RPL31, RPL36AL, RPL37A, RPL39, RPLP2, RPS11, RPS16, RPS19, RPS25, RPS27, RPS27L, RPS4Y1, RRAGD, RRP7BP,
RSL24D1, RTL8C, S100A4, S100A6, SAT1, SCNN1A, SDHB, SEC11A, SEC61G, SEM1, SERF2, SF3B5, SF3B6, SKIC8, SLC16A3, SLC25A6, SLC2A3, SLC7A5P2, SLIRP, SMS, SNHG9, SNRPB2, SNRPD2, SNRPF, SNRPG,
SOD1, SPOCK1, SPP1, SQSTM1, SRP14, SRSF4, SSR4, SUSD2, SVBP, SYT11, TBCA, TCEAL9, THY1, TIMP1, TMA7, TMEM256, TMEM258, TMEM59, TMSB10, TMSB4X, TNFRSF21, TOMM6, TOMM7, TPI1, TUBB2A,
TXN, TXNDC17, UBC, UBL5, UQCC2, UQCRH, UQCRQ, UXT, VDAC3, VPS29, WBP2, ZNF428, ZNF486, ZNF674

Down-regulated or lower (336):
AARS1, ACTB, ACTG2, AIDA, AIF1L, AIMP2, AKR1B1, ALG3, AMY1C, ANP32B, ANXA1, AP1M1, AP2S1, ARHGAP21, ARL2BP, ARPC1A, ARPC5, ATP5F1B, ATP6V0E2, ATP6V1B2, ATP6V1G1, AURKA, AXL, BAG3, BIRC5,
BMI1, BOP1, BRAT1, BTBD2, C1QBP, CALM3, CARM1, CAV1, CAVIN1, CCM2, CCN1, CCN2, CCNA2, CCND1, CCNF, CCNI, CCT7, CD44, CDC37, CDC42EP4, CDC45, CDCA5, CDH2, CDK2AP1, CDK6,
CHCHD2, CHLSN, CKAP4, CLPTM1L, CMTM7, CNDP2, COL1A2, COMT, CRYAB, CTNNAL1, CTXN1, CXCL8, CYB5B, CYB5R3, CYC1, DBNDD2, DBNL, DDX39A, DEK, DENND10, DHCR24, DMAC2, DNAJA1, DNAJA2, DNAJC9,
DNLZ, DNMT1, DRAP1, E2F4, EBNA1BP2, ECT2, EEF1A2, EEF1G, EEF2, EFEMP1, EGLN2, EHD1, EHD4, EIF2AK1, EIF3B, EIF3E, EIF3H, EIF3L, EIF4A1, EIF4H, EMP3, ENY2, EPDR1, EPN1, ESYT2,
EZR, FAF2, FAM120A, FBXO32, FH, FLOT2, FN3KRP, FOXC1, FSCN1, GARS1, GATAD2A, GDI2, GEMIN4, GHITM, GINS2, GLE1, GLIPR2, GLTP, GOT2, GPX1, GSPT1, GSTO1, GTPBP4, H2AZ1, H4C3,
HCFC1, HDAC1, HEXB, HMGN1, HNRNPAB, HNRNPD, HS3ST3A1, HSP90AB1, HSPA8, HSPB1, IMPDH2, IRAK1, IRX3, ITGB1, KDELR2, KLF6, KPNB1, LAPTM4B, LASP1, LDLR, LGALS1, LMNB2, LOC644936, LSM2, LSM4,
LSM5, LSM7, LYPD1, MALSU1, MAMDC2, MAN2B2, MARCKS, MCM4, MCM6, MCM7, MELK, METAP2, MRGBP, MRPL13, MRPL17, MRPL41, MRPS24, MSRB2, MTCH1, MTPN, MYDGF, NAP1L4, NCLN, NIBAN2, NIP7,
NOP53, NQO1, NSMCE4A, NUP205, NUP62, NUP88, OAZ1, ODC1, PABPC1, PABPC4, PAICS, PAQR4, PARP1, PDHB, PDXP, PFN1, PHGDH, PIK3R2, PITX1, PLAU, PLIN3, PLOD3, PMP22, POLE3, POM121C,
POMGNT1, PPA1, PPM1G, PPP1CC, PPP6C, PRDM4, PRDX3, PRMT1, PRNP, PRSS35, PSMB1, PSMB10, PSMB6, PSMC3, PSMD2, PTBP1, PTDSS1, PTK2, PTTG1IP, PUF60, PUM3, RAB5IF, RABEPK, RAC1, RANBP1,
RBM22, RBM23, RBPMS2, REEP5, REXO2, RHEB, RIPOR1, RPL12, RPL13A, RPL13AP20, RPL18A, RPL19, RPL24, RPL3, RPL30, RPL35, RPL6, RPLP1, RPS15, RPS2, RPS20, RPS21, RPS23, RPS27A, RPS5,
RPS6, RPS8, RPS9, RRS1, SAE1, SCARB2, SCG2, SCRN1, SDAD1, SEMA3A, SEPTIN9, SERPINE1, SERPINE2, SET, SGCE, SH3GLB2, SLC1A3, SLC25A3, SLC25A39, SLC44A2, SLC52A2, SLC75A1, SLIT2, SMARCA4, SNHG32,
SNHG6, SOX18, SOX21, SPDL1, SRP72, SRRT, SRSF2, SRSF9, STK3, STMN3, STOML2, SUMF2, SUMO3, SUN2, SYNCRIP, TFRC, THBS1, TK1, TKT, TM4SF1, TMEM14C, TMEM160, TMEM97, TNFRSF12A, TNS3,
TOMM40, TPD52L2, TRAM1, TRIP6, TSEN34, TSPAN9, TTF2, TUBA1A, TUBA1C, TUBB, TUBB4B, TXLNA, TXNDC12, TYMS, UBAC1, UBB, UBE2C, UBE2M, UCHL1, UHRF1, UTP4, VAMP7, VCAN, VCL, VCP,
VIM, VPS35, WDR1, WDR18, XRCC6, YARS1, YBX3, YWHAB, YWHAH, ZFAND2A, ZNF358

Set: KDR KD human GSE61178 sample 2589
Study: GSE61178
